Set: BRD-K94012289_OSI-027_SKBR3_3_h_10_um
Species: Homo sapiens
Database: Harmonizome dataset LINCS L1000 CMAP Signatures of Differentially Expressed Genes for Small Molecules
Set type: small molecule perturbation
Association: gene-small molecule associations by differential expression of gene following small molecule perturbation
Measurement: gene expression by L1000 assay

Increased expression (40):
1060P11.3, APOBEC3B, APOLD1, BCL6, CDKN1B, CFLAR, DLK1, DRC9, ENPP2, FOXO3, GARRE1, GNG11, GPNMB, GRB7, HBP1, HMGB2, HNMT, IGFBP7, IL6ST, LGALS8, LSM5, MX2, MYC, MYLK, MYOF,
NFKBIA, PEG3, PSD3, S100A11, SH3BGRL, SRGN, SRPK2, STC2, SYNM, TFRC, TGIF1, TIPARP, TNC, TNFRSF10B, WASHC4

Decreased expression (36):
DNAJB1, IGHM, CYP4B1, IGL, PODXL, PLAC8, FCER1A, GATA2, ANP32A, CD69, CXCL9, COTL1, RGCC, GPX3, CEACAM5, G0S2, FZD7, AKR1C3, JCHAIN, PTGS2, SLC15A2, DCN, PEA15, HBB, HPGD,
IDO1, MALL, SFTPC, CLIC5, EAF2, ADIRF, IRF8, FOLR1, CTSH, IGKV4-1, ADH1B
